# LJP007 MCF7 24H-pazopanib-10

Organism: Homo sapiens
Source: Enrichr library LINCS L1000 Chem Pert
Set type: genes differentially expressed after treatment with a drug or compound
Resource: https://clue.io/

Up-regulated or higher (81):
CDH2, ITGB5, PLAT, VCAN, SRGN, ZNF91, UGT2B28, PEG10, RARRES2, S100P, AKR1B10, AMDHD2, ADIPOQ, CD200, MMP11, TFF1, SHMT2, TSPAN7, FADS1, ALDOA, EPCAM, IGL, KRT18, IL6, THBS1,
CXCL8, AREG, KRT19, CALML5, CHST15, MFAP5, UGT2B17, SCNN1A, PFKFB3, RGS4, DUSP4, IGLV2-23, SULF1, PRR7, IER3, IGKV1-5, DDIT4, CD9, NRIP1, MXI1, IGKC, PDGFRL, AKR1C3, UCHL1, TMEM45A,
SLC38A1, IGHM, CCN2, IGKV4-1, TFAP2A, ST3GAL5, ABCC3, NPY1R, NNMT, AZGP1, AKAP12, PYGL, PHLDA1, RNASET2, ASPN, TNFAIP6, PCSK1N, F2RL1, CRISPLD2, COL1A1, SMAD3, THBS2, AEBP1, MDK, GALNT7,
FOSL1, LYZ, FABP4, CEACAM6, POSTN, ISG20

Down-regulated or lower (25):
- TSPAN5 (tetraspanin 5)
- CCND2 (cyclin D2)
- FBXL12 (F-box and leucine rich repeat protein 12)
- MSMB (microseminoprotein beta)
- PTGDS (prostaglandin D2 synthase)
- HSPB8 (heat shock protein family B (small) member 8)
- SLC11A2 (solute carrier family 11 member 2)
- ALDH2 (aldehyde dehydrogenase 2 family member)
- ZNF395 (zinc finger protein 395)
- DDX3Y (DEAD-box helicase 3 Y-linked)
- GHR (growth hormone receptor)
- TARP (TCR gamma alternate reading frame protein)
- YWHAH (tyrosine 3-monooxygenase/tryptophan 5-monooxygenase activation protein eta)
- TAGLN2 (transgelin 2)
- CLU (clusterin)
- CDC42EP4 (CDC42 effector protein 4)
- KCTD12 (potassium channel tetramerization domain containing 12)
- FBLN1 (fibulin 1)
- NEFH (neurofilament heavy chain)
- LTBP1 (latent transforming growth factor beta binding protein 1)
- ATF5 (activating transcription factor 5)
- PAGE4 (PAGE family member 4)
- HEBP1 (heme binding protein 1)
- ATP10D (ATPase phospholipid transporting 10D (putative))
- ENPP2 (ectonucleotide pyrophosphatase/phosphodiesterase 2)
